Gene list: sodium-propionate
Species: Homo sapiens
Database: Harmonizome dataset LINCS L1000 CMAP Chemical Perturbation Consensus Signatures
Set type: small molecule perturbation
Association: gene-small molecule associations by differential expression of gene following small molecule perturbation
Measurement: gene expression by L1000 assay

Increased expression (1):
- KLHL21 (kelch like family member 21)
